CRCGN015_MCF10A.TP53.M_24H:A15
Homo sapiens, Harmonizome dataset Carcinogenome Chemical Perturbation Carcinogenicity Signatures

2-amino-5-(5-nitro-2-furyl)-1,3,4-thiadiazole 10.72 um perturbation at 24 h in MCF10A.TP53.M (Carcinogenome)

Set type: small molecule perturbation
Association: gene-small molecule perturbation associations by differential expression of gene following small molecule perturbation
Measurement: gene expression by L1000 assay

Increased expression (73):
CCL2 GPER1 MEF2C C2CD2 CARMIL1 ADAM10 IDE WIF1 HBB ST8SIA4 PRKCH CCDC85B CASP10 PSMB10 MMP1 YTHDF1 TXNRD1 SLCO1C1 MMRN1 VPS37B LGMN AK5 BAX MANEA CYBA
MFNG CALCRL DAND5 PARVB TESPA1 HIPK3 ATP4A SENP7 RCBTB2 LIM2 RHOH DDX10 CNNM4 ABCG2 GNA13 MINDY2 KCNA3 KIF5A PIK3CG ATP4B ICAM2 VNN1 CBLIF ITGA4 GPATCH8
B3GNT2 TGFBR1 GJA4 SEMA6A KLK11 RASIP1 ADPRH CYP19A1 TBPL1 LIPF TNFSF11 PECAM1 RUNX2 ALAS1 KCTD20 PRKAR1B BAK1 SNCA LIMD1 ZNF747 EIF4G2 VWF JUND

Decreased expression (33):
- DHRS7 (dehydrogenase/reductase 7)
- TCTA (T cell leukemia translocation altered)
- DIPK1A (divergent protein kinase domain 1A)
- PCCB (propionyl-CoA carboxylase subunit beta)
- PTK2 (protein tyrosine kinase 2)
- BLCAP (BLCAP apoptosis inducing factor)
- ERBB2 (erb-b2 receptor tyrosine kinase 2)
- ANKRD10 (ankyrin repeat domain 10)
- PFN2 (profilin 2)
- ERC2 (ELKS/RAB6-interacting/CAST family member 2)
- PRCP (prolylcarboxypeptidase)
- CD81 (CD81 molecule)
- RGS2 (regulator of G protein signaling 2)
- OAT (ornithine aminotransferase)
- KRT5 (keratin 5)
- VMP1 (vacuole membrane protein 1)
- ATP10D (ATPase phospholipid transporting 10D (putative))
- DDIT4 (DNA damage inducible transcript 4)
- PIH1D1 (PIH1 domain containing 1)
- HACD2 (3-hydroxyacyl-CoA dehydratase 2)
- TBC1D8B (TBC1 domain family member 8B)
- SGK1 (serum/glucocorticoid regulated kinase 1)
- GMPR2 (guanosine monophosphate reductase 2)
- GRN (granulin precursor)
- DHRS1 (dehydrogenase/reductase 1)
- SGCE (sarcoglycan epsilon)
- PSME1 (proteasome activator subunit 1)
- DECR1 (2,4-dienoyl-CoA reductase 1)
- MAEA (macrophage erythroblast attacher, E3 ubiquitin ligase)
- RHCG (Rh family C glycoprotein)
- TCL1A (TCL1 family AKT coactivator A)
- WDR5B (WD repeat domain 5B)
- S100A14 (S100 calcium binding protein A14)
